CPC017 HT29 6H-vorinostat-10.0
Homo sapiens, Enrichr library LINCS L1000 Chem Pert

Set type: genes differentially expressed after treatment with a drug or compound
Resource: https://clue.io/

Up-regulated or higher (160):
ABCC3, ABR, ACADL, ACAT2, ACTN1, ACTN2, ADAM20, ADH5, AIRIM, AKAP1, AKAP10, AKR1C2, AKR1C3, ALAS1, ALDH1B1, ALDH7A1, ANGPTL2, AOC3, APBB2, APOC4, APOE, ARHGAP11A, ARHGAP28, ARL4C, ART3,
ASGR2, ATF5, ATXN2L, BAP1, BAX, BBIP1, BEST2, BICRAL, BIRC2, C11orf71, C9ORF38, CA12, CACNA1D, CALCRL, CALM1, CAPN9, CAPZB, CASQ2, CAT, CBLL1, CCDC144A, CCDC59, CCKBR, CCNA1, CCNA2,
CCR1, CD3E, CD7, CDC20, CDO1, CELSR3, CEP68, CEP72, CFH, CLEC16A, CLU, CMPK1, COL18A1, COL1A1, CPNE3, CPNE6, CRH, CRISP1, CTBP1, CTNNA1, CUL4B, CXCR6, DAPK1, DCLK1, DDX52,
DENR, DGCR8, DHRS12, DMAC2, DMTN, DMWD, DNAH3, DNASE1L3, DNMT3L, DRD1, DSG2, DST, EDEM3, ELK1, EMG1, ENSA, EPHA3, ETV2, FAM182B, FBXO24, FOSL2, FOXC2, FOXO4, FSHB, FYN,
FZD7, GADD45A, GALC, GALR2, GDF10, GHR, GK, GNAI3, GNAT1, GNG10, GRK6, GRM1, GTF2H3, GZMK, H2AX, HMOX2, HSPH1, HTR5A, IGFBP1, IKBKB, IL17RC, ISOC1, ITFG1, KAT2B, KDM6A,
KIT, KPLCE, KYAT3, LAMA3, MAP3K4, MCOLN1, MELK, MIA2, MLLT11, NOTCH1, NSG2, PAGR1, PKP3, PLPBP, PLS1, POGLUT2, PPBP, PRCP, PROS1, RETREG2, SDHAF3, SIRT3, SLC35F6, SNCA, TAF7L,
TAF9B, TCF20, TEDC2, TJP1, TRIM2, VCAM1, VWA7, ZNF451, ZNF586, ZNF593

Down-regulated or lower (94):
- ACTR5 (actin related protein 5)
- AK4 (adenylate kinase 4)
- ALX3 (ALX homeobox 3)
- ARHGAP26 (Rho GTPase activating protein 26)
- ARID5B (AT-rich interaction domain 5B)
- ASGR1 (asialoglycoprotein receptor 1)
- ATG2A (autophagy related 2A)
- BAHCC1 (BAH domain and coiled-coil containing 1)
- BBIP1 (BBSome interacting protein 1)
- BBS7 (Bardet-Biedl syndrome 7)
- CAB39L (calcium binding protein 39 like)
- CADM4 (cell adhesion molecule 4)
- CCDC81 (coiled-coil domain containing 81)
- CD6 (CD6 molecule)
- CDC14A (cell division cycle 14A)
- CDC42EP2 (CDC42 effector protein 2)
- CDK5RAP3 (CDK5 regulatory subunit associated protein 3)
- CDV3 (CDV3 homolog)
- CEP43 (centrosomal protein 43)
- COL4A6 (collagen type IV alpha 6 chain)
- COLQ (collagen like tail subunit of asymmetric acetylcholinesterase)
- COX5B (cytochrome c oxidase subunit 5B)
- CRHR2 (corticotropin releasing hormone receptor 2)
- CROCC (ciliary rootlet coiled-coil, rootletin)
- CRYZ (crystallin zeta)
- CTNND1 (catenin delta 1)
- CYP2A7P1 (cytochrome P450 family 2 subfamily A member 7 pseudogene 1)
- CYP3A4 (cytochrome P450 family 3 subfamily A member 4)
- DAXX (death domain associated protein)
- DHRS2 (dehydrogenase/reductase 2)
- DKK3 (dickkopf Wnt signaling pathway inhibitor 3)
- DMAC2L (distal membrane arm assembly component 2 like)
- DPH5 (diphthamide biosynthesis 5)
- DPP6 (dipeptidyl peptidase like 6)
- DTNA (dystrobrevin alpha)
- EIF4A1 (eukaryotic translation initiation factor 4A1)
- EPHA4 (EPH receptor A4)
- FAM149B1 (family with sequence similarity 149 member B1)
- FGA (fibrinogen alpha chain)
- FKBP1A (FKBP prolyl isomerase 1A)
- FXYD6 (FXYD domain containing ion transport regulator 6)
- FXYD7 (FXYD domain containing ion transport regulator 7)
- GABRR2 (gamma-aminobutyric acid type A receptor subunit rho2)
- GHITM (growth hormone inducible transmembrane protein)
- GNG11 (G protein subunit gamma 11)
- GPR137 (G protein-coupled receptor 137)
- GUF1 (GTP binding elongation factor GUF1)
- H3C12 (H3 clustered histone 12)
- H3C8 (H3 clustered histone 8)
- HAVCR1 (hepatitis A virus cellular receptor 1)
- HFE (homeostatic iron regulator)
- HHEX (hematopoietically expressed homeobox)
- HILPDA (hypoxia inducible lipid droplet associated)
- HLA-DRA (major histocompatibility complex, class II, DR alpha)
- HSD17B11 (hydroxysteroid 17-beta dehydrogenase 11)
- IFNA2 (interferon alpha 2)
- JMJD6 (jumonji domain containing 6, arginine demethylase and lysine hydroxylase)
- KCNA6 (potassium voltage-gated channel subfamily A member 6)
- KRT4 (keratin 4)
- LILRB3 (leukocyte immunoglobulin like receptor B3)
- LPGAT1 (lysophosphatidylglycerol acyltransferase 1)
- LRP10 (LDL receptor related protein 10)
- METRN (meteorin, glial cell differentiation regulator)
- NCK2 (NCK adaptor protein 2)
- NIPSNAP1 (nipsnap homolog 1)
- NOS3 (nitric oxide synthase 3)
- NPRL2 (NPR2 like, GATOR1 complex subunit)
- NUS1P3 (NUS1 pseudogene 3)
- PCM1 (pericentriolar material 1)
- PRR15L (proline rich 15 like)
- PSMC6 (proteasome 26S subunit, ATPase 6)
- PUM2 (pumilio RNA binding family member 2)
- RFX5 (regulatory factor X5)
- SH3BP5 (SH3 domain binding protein 5)
- SMNDC1 (survival motor neuron domain containing 1)
- TCERG1 (transcription elongation regulator 1)
- TMCO1 (transmembrane and coiled-coil domains 1)
- TNPO2 (transportin 2)
- TRIO (trio Rho guanine nucleotide exchange factor)
- TRMT5 (tRNA methyltransferase 5)
- TUBB6 (tubulin beta 6 class V)
- VCAN (versican)
- VPS26C (VPS26 endosomal protein sorting factor C)
- VPS72 (vacuolar protein sorting 72 homolog)
- ZNF232 (zinc finger protein 232)
- ZNF783 (zinc finger protein 783)
- ZNF787 (zinc finger protein 787)
- ZNF79 (zinc finger protein 79)
- ZNHIT2 (zinc finger HIT-type containing 2)
- ZNHIT3 (zinc finger HIT-type containing 3)
- ZNHIT6 (zinc finger HIT-type containing 6)
- ZSCAN12 (zinc finger and SCAN domain containing 12)
- ZSCAN16 (zinc finger and SCAN domain containing 16)
- ZYX (zyxin)
